PDX1_KO_GDS4348_360_mouse_Proximal small intestine
Mus musculus (genes given as human orthologs), Harmonizome dataset GEO Signatures of Differentially Expressed Genes for Gene Perturbations

Study: GDS4348
Link: http://www.ncbi.nlm.nih.gov/geo/query/acc.cgi?acc=GDS4348
Set type: gene perturbation
Association: gene-gene associations by differential expression of gene A following perturbation of gene B
Measurement: gene expression by microarray

Increased expression (234):
ABCA1, ABCB8, ABCG5, ACER1, ACOT12, ACOX2, ACSM5, ACTA1, ACTG2, ACYP2, ADCYAP1R1, ADIPOQ, ADPRH, AICDA, ANPEP, ANXA11, ANXA4, APC2, APLP1, AQP7, AQP8, ARHGAP39, ASGR2, ASPA, BACH2,
BBOX1, BCL2L13, BEND7, BMS1, BNC1, BST1, C1orf159, C8G, CALHM6, CASP4, CCL19, CCL24, CCNE2, CCR6, CD177, CD22, CD8B, CDC50A, CHRNA4, CILP, CIRBP, CLCA4, CLEC4M, COL8A1, COMMD7,
COPS3, COX18, CR2, CSPG5, CUBN, CXCR4, CXCR5, DCP1B, DCUN1D4, DDX18, DENND1B, DEPDC7, DHRS7B, DIPK1A, DLL3, DNAJC15, EDN2, ELOVL4, ENO3, EREG, EXOG, FAM53A, FBXW7, FCGBP, FCMR,
FLVCR2, FMO1, FOXD4, FRMD3, GBP6, GDPD2, GINS2, GJA8, GJC1, GNL3, GPBP1L1, GPR149, GPRC5A, GSDMC, HAL, HAPLN1, HFE, HLA-DMB, HLX, HSD17B2, HSPA12A, HTR2B, ICA1L, IDO1, IFI30,
IFRD1, INHBA, IRGM, IRS2, ITGA2, KCNMA1, KCTD7, KHDC1L, KLF2, KLHL6, KRT36, LAP3, LCN8, LEAP2, LHX9, LIG1, LPXN, LRP5, LRRC26, MED1, MEP1A, MEX3D, MLH1, MME, MRAP,
MSX1, MTERF4, MTIF3, MTMR11, MTMR7, MYO7A, NGEF, NPEPL1, ODF1, OPTN, OR51E2, P2RY10, P2RY2, PABPC5, PAQR9, PARP3, PCK1, PCSK9, PDK3, PDK4, PDLIM2, PEX11A, PLEKHF1, PLSCR1, PMP22,
PNPLA7, POC1B, POF1B, PRKCZ, PRODH2, PRP4K, PSMB6, PXMP4, QRFPR, RAB30, RALB, RALY, RBFOX1, RBM12B, RBMX, REG3G, RGN, RGS18, RPGRIP1, RPL27A, RSKR, RYR1, SAA1, SCAMP1, SCD,
SCIN, SEC61A1, SEMA4C, SEMA7A, SFXN2, SGPL1, SIRAL2, SLC13A2, SLC15A1, SLC16A3, SLC22A24, SLC23A1, SLC2A5, SLC34A2, SLC45A4, SLC5A12, SLC5A8, SLC7A6OS, SPIB, SPRY3, SSX2IP, ST6GAL1, STARD9, STRIP2, STYXL1,
SUSD2, TBC1D7, TBCEL, TENT5A, TGIF1, TIPE2, TM7SF3, TMEM179, TMEM200A, TMEM209, TMEM45B, TMEM86A, TMIGD1, TMTC4, TMUB2, TNFRSF13C, TNS4, TOGARAM2, TRAF7, TRIM16, TRIM6-TRIM34, TUBA1A, TXN, UBD, USP53,
VANGL1, VNN1, VWF, WNT2B, ZMYND11, ZNF22, ZNF519, ZNF546, ZSCAN2

Decreased expression (237):
ARHGDIG, CCT5, PAH, ATP5F1C, SYCN, LYRM7, CWF19L2, PPP6R1, TNFRSF9, DMAC2L, KLF3, OTOP3, OXT, SULT1C2, SLC19A3, PYCR2, RETNLB, MYT1L, LRRIQ4, PGC, LSAMP, SIN3A, ADAM15, IFIH1, HSD17B8,
GNMT, MSR1, TMED6, GIP, VTN, SP5, VSTM5, PITPNM2, HPN, DBH, SLPI, POU3F2, PYCR1, SLC40A1, ZNF627, ALPI, CPA2, SERPINI2, BCHE, TIMP2, CHEK2, VARS2, FAM168A, WNT3A, WDR53,
ZDHHC7, IRAK4, TSTD2, REG1B, TMEM238, DDX56, UGT2B28, IPO9, SST, PTK7, IER2, ALG14, NUCB2, SFXN5, H19, KRT86, AUP1, PAPSS2, HNRNPU, CHI3L1, GAL, TTR, FLRT3, HINT1, PFAS,
KLHDC7A, UHRF1, S100G, ALDH3A1, TPRG1L, CPN2, PNLIPRP1, ERP27, GK5, SLC9A9, TFCP2, ADTRP, PTGER3, CPPED1, CDC42BPA, CCDC54, CTRL, CHST9, CIPC, CUL2, SLC38A5, ZDHHC13, CEP170, PDIA2, SLC11A2,
ARHGEF1, CRYZL1, SLC26A6, LCOR, IAPP, CAPN9, SPP1, GJB1, PYY, SLC37A2, HEMGN, EPS8L1, ATP2B1, KLK3, TNPO3, GTF2E1, BCL2L15, CEP97, SLC16A13, POLR2M, TRPV6, B3GALT5, TNFRSF17, FOXK1, ARHGAP22,
SH3GL2, NR0B2, SMAD1, PLA2G5, CHST10, TMEM60, GAMT, ZCCHC4, ULK1, WFDC2, ATP5PO, AQP9, RIMOC1, CTRC, EGF, HPX, RPL17, FOXI1, PNLIPRP2, LSR, KIAA0040, PPY, CA2, SCARB1, DNAJC21,
BIRC6, MUC5AC, TCEAL7, GGH, CALCR, SLC30A10, NDRG2, THOC2, ITIH4, ZNF787, EXO1, ME3, PRG2, CTSE, MTSS2, SENP3, SLC13A1, ERCC8, PRKAA1, IFT172, AMY2A, TBX5, PORCN, TEAD2, CA8,
MAP3K21, GATM, VDR, TMEM252, POFUT1, FOXQ1, THRAP3, TUBA4A, CCKAR, ACSL6, ECEL1, CBR3, MRI1, SLC16A9, UPK2, A4GNT, DDIT3, INO80D, CYP17A1, CABP2, SLC4A7, PLCH2, CUZD1, GAN, GPR88,
GAST, PXN, MAU2, ZNF800, HTT, PDX1, MOGAT1, RAB29, ALDH1L2, KDM6A, AP2A1, AKR1C4, PHAX, CACNG3, UBE2L3, GSTA5, PPIC, DUSP26, PLXNA2, CFI, PROK2, NUPR1, RNASE1, SUN5, SOSTDC1,
EMILIN1, RAD54L, CHD1, NADK2, HOXA9, SLC46A1, SEMA5B, AQP5, KIAA1614, TM4SF4, CA10, MAT1A
